Organism: Mus musculus
Source: LncRNA2Target, expression changes after lncRNA knockdown or overexpression

Genes that go up (174):
1700021J08Rik, 1700031A10Rik, 1810027L02Rik, 4930535I16Rik, 4933432I09Rik, 5430434G16Rik, 6230424C14Rik, 9530036O11Rik, 9530076L18, Abca5, Acsf2, Adcy2, Amot, Ankrd44, Anxa5, Apcdd1, Arf3, Arhgap23, Arhgap31, Arhgap6, Armcx2, Armcx3, Arx, Atp11c, Bcl11a,
Bmi1, Ca5b, Calm1, Cbx8, Cd3e, Cdc16, Cdkn2b, Cdx1, Cep170, Cfhr4, Ch25h, Chil6, Chpt1, Col5a1, Col8a1, Cpeb2, Crem, Cyp2d34, Cyria, Dclk1, Dll1, Dusp2, Ebf3, Edil3, Efemp1,
Egr2, Evc2, Evx1, Fchsd2, Fkbp15, Flna, Frzb, Fscn3, Gata6, Gipr, Gjb2, Gpr152, Gsdma, Has2, Hba-ps4, Herc4, Hipk2, Hoxb6, Hoxc6, Hunk, Ifi207, Ikzf3, Il13ra1, Il1rn, Irs1,
Itga1, Kctd1, Kdr, L3mbtl4, Lhx1, Lmo1, Lrrk1, Lrrn3, Lum, Macf1, Maf, Mafb, Man1a, Marcks, Mdm4, Mixl1, Mllt3, Mospd1, Msx1, Msx2, mt-Co2, Muc5ac, Nat8, Ncam1, Neu2,
Nfatc1, Nfia, Ngf, Nkx6-1, Ocstamp, Or4d6, Or51a8, Or51f1d, Or52b3, Or5h17, Or9m1b, Pam, Pcdh9, Pcp4l1, Pgm5, Pitx1, Pls3, Plxna2, Por, Prdm6, Prss22, Ptpn3, Ptprd, Rb1cc1, Reep3,
Rflnb, Rnf150, Robo1, Rsu1, Scd4, Scn4a, Sdc3, Sdk2, Sec31a, Serpina3g, Serpinb9e, Serpine2, Sh3pxd2b, Shisa5, Slamf6, Slc36a4, Snx9, Sox9, Sp8, Sprr2e, Spsb4, St3gal1, Strip2, Syvn1, Tat,
Tax1bp3, Tbx1, Tcaf1, Tcp11x2, Tlr4, Tmc8, Tmem184b, Tmtc3, Tnfrsf11b, Trib2, Trim23, Trpc3, Trrap, Tsku, Tspan32, Ttll7, Wdr81, Wnt2, Xlr, Zfp334, Zfp597, Zfp972, Zfpm2, Zp3r

Genes that go down (367):
Pou3f3, Nop53, Pgap3, Foxred1, Gstt2, Uqcc6, Pkp3, Fnbp4, Zmynd15, Edrf1, Snupn, Tctn3, Polg2, Ppp6r2, Vps28, Acot1, Arhgdig, Birc2, Eci1, Hadh, 2610318N02Rik, Polr2c, Ndufaf6, Miip, Blnk,
Nprl2, Amhr2, Cbfa2t2, Mpv17l2, Yif1b, Morc3, S100pbp, Fars2, Hook1, Spata24, Cdca3, Cep70, Exosc5, Ppm1n, Rabepk, Twf2, Anln, Sort1, Acap1, Nudt13, Apbb3, Scarb1, Dmac2l, Pbx4, Phf19,
Mcrip2, Gtf2h4, Eid2b, Mlx, Dnajc19, Poc1a, Rwdd2a, Setd6, Atp1a3, Hdac6, Jmjd7, Rpusd3, Bst2, Kars1, Kif18a, Ears2, Comtd1, Trnau1ap, Gng3, Acads, Hvcn1, Ypel1, Snx8, Map4k1, Sapcd2,
Pcca, Mettl5, Lin52, Rcbtb2, Adar, Parp16, Snx10, Map3k9, Cmtm8, Kif2c, Gstz1, Trmt112, Stk17b, Phkg2, Tm2d3, 2610306M01Rik, Gnl3, Whamm, Tapt1, Mrps10, Coa8, Zbtb8a, Arl5c, Rer1, Unc45b,
Aldh16a1, Trim13, Lingo3, Rab9, Amz1, Pimreg, Parp2, 2310030G06Rik, Ckap2l, Fuz, Haus5, Dimt1, Pla2g5, Nup37, Ip6k1, Csad, Kcnk1, Abcb7, Ccdc167, Gpt2, Prmt9, Zfp954, Echs1, Idh3g, Wdr31,
Ufsp2, Pstk, Nipsnap1, Psmc3ip, Pxmp4, Pop4, Rabggta, Wdr90, Rpl15, Nt5c3, Sephs2, Ankrd39, Plk5, Stc2, Ankle2, Etfrf1, Fgd1, Pgap6, Glod5, Sec14l2, Tmem161b, Scnm1, Gtf3a, Grtp1, Gmnn,
Spag5, Fbxl12, AI467606, Prmt7, Higd2a, Trappc6a, Osgep, 2810408A11Rik, Spata7, Shroom2, Tm7sf3, Fhod1, Kcnn2, Eras, Pla1a, Gemin2, Armc9, St6galnac6, Atg16l1, Fbxo15, Spint1, Tmed4, Ccnb1, Tpx2, Blvra,
Tm7sf2, 9430038I01Rik, Crybg2, Fem1b, Pigx, Trit1, Slain1, Psmg2, Ifitm2, Fbxo7, Iqcc, 2700099C18Rik, Ndufs1, Optn, Aarsd1, Myg1, Sae1, Dab1, Eif2s3x, Blm, Rcc1l, Ufl1, Dalrd3, Mthfd1, Pdcd2l,
Nemp2, Plscr1, Dcaf15, Iars2, Lima1, Pomk, Mapk12, Supt3, Ogfrl1, Klhdc9, Stat6, Gmfg, Xrcc2, Cars1, Rtn2, Enkd1, Swi5, Cox7b, H2ax, Shfl, Bub1b, Mcm9, Guf1, Mri1, Impa2,
Fmc1, Atrip, Nthl1, Ccdc77, Dnajc22, Trim54, Rab19, Slc35f2, Gnmt, Mapk11, Cracr2b, Zrsr2-ps1, Tmem121, Prss8, Pex39, Rps6kl1, Dusp26, Bicdl2, Syngr1, Rnaseh2a, Ssu72, Ubr7, Dnajc17, Ppp2r3c, Coprs,
Igsf21, Bag4, Dele1, Khk, Naprt, Pfkfb1, Dus4l, Mrpl40, Gla, Clgn, Ndufs4, Tram2, Nphp3, Tmem254, Rab3a, Catsperz, Wdr5, Coasy, Chkb, Zw10, Pex10, Mettl22, Slc22a7, Grpel1, Egfl7,
Unc13a, Fancd2, Pcsk9, Zkscan14, Coq2, Tars2, Mkrn2, Troap, Gtf2a2, Atp5if1, Cep152, Cidea, Arc, Cdk1, Hdac10, Mettl27, Slc16a11, Vmac, Gtpbp6, Snrnp25, Trim63, Pnkp, Npc1, Vps16, Pms2,
Tex21, Fzr1, Sugp2, Shkbp1, Trap1, Septin1, Ndufb3, Tef, Hmgxb4, Metrn, Slc43a1, Mrpl41, Hsd3b7, Cln6, Asl, Qprt, Neu1, Oip5, Calca, Trpt1, AW549877, Ankrd27, Osgepl1, Rbbp4, Neil1,
Chd1l, Anapc7, Zfp692, Zbtb48, Slc29a2, Tomm20, Coro1a, Cds2, Ccdc34, Vrk2, Pdpn, Ppp1r1a, Rad51d, Kif4, Senp3, Vsig10, Mgarp, Spryd7, Grk2, Alg11, Rpl36, Ramp2, Apoc1, Platr22, Chka,
Amn, Ell3, Pnpla2, Nudt19, Slx1b, Fbxl19, Ca13, Prim1, Eed, Smim8, Bnip1, Fuom, Icosl, Rab24, Mrps16, Adck5, Dbf4

Experiment: linc1385 experiment 88
